# CPC008 A375 6H-vu0418947-2-10.0

Organism: Homo sapiens
Source: Enrichr library LINCS L1000 Chem Pert
Set type: genes differentially expressed after treatment with a drug or compound
Resource: https://clue.io/

Up-regulated or higher (176):
AAMDC, AASS, ABCA4, ABLIM1, ACTG1, ACVR1, ADCY2, ADH5, AGRN, AKR1B1, AKT1, ANKRA2, ANP32A, ANXA4, AP1M2, AP2S1, APBA1, APC2, APOE, ARHGAP35, ARHGEF3, ART1, ASMT, ASRGL1, ATG9A,
ATP11A, ATP2B3, ATP2C1, ATXN10, B4GALT4, BBX, BCLAF1, BIRC2, BRAP, C11orf71, C19orf53, C2CD2L, C2CD5, C5, CARMIL1, CASC3, CBLL1, CCDC106, CCDC144A, CCDC59, CCDC91, CCL25, CD164, CD44, CD47,
CDC42EP1, CDH3, CDHR1, CDKN2D, CENPS, CEP76, CEP83, CEP85, CHMP1B, CHRNA3, CHRNA9, CNOT8, COLEC12, COLGALT2, COLQ, COPZ2, CORT, CPD, CROCC, CRTC1, CYP2W1, CYP51A1, DCAF10, DCAF11, DCK,
DDB1, DECR2, DHX9, DICER1, DTNA, DYNC1LI2, EIF5B, ELAC2, EN1, EPOR, EPS8L2, ERAL1, ERLIN1, EZH2, FAIM, FBXL12, FERRY3, FLJ42627, FOXRED2, GABRA3, GABRB3, GATA3, GHR, GLP2R, GMFB,
GNL2, GPR22, GRID2, GRN, GTF2H3, HEMK1, HGF, HIC2, HIGD1B, HLF, HNF4G, HNRNPAB, HOMER2, HSD17B11, HYMAI, IFI44L, IGFBP1, IL27RA, ITSN1, ITSN2, KIF18B, KIF5C, KLF3-AS1, KNG1, KRT4,
LAP3, LEPR, MNAT1, MPC2, MPIG6B, NEU2, NKAPD1, NOSIP, NPRL3, NQO2, NR0B2, NR2F6, PAX4, PGRMC1, PHKA1, PKP3, PLCE1, PLS1, PNLIPRP2, PPARG, PPP1CC, PPP1R14B, PRCP, PREPL, PTK2B,
PTMA, RAP1GAP, RHOV, RNH1, RTF2, SIRT3, SLC14A2, SMNDC1, SNCA, SOS2, STIMATE, STXBP2, SYNGR3, TCERG1, TCP11L1, THAP11, TLCD3A, TMEM74B, TRIM13, UBE2C, USP15, UTP14A, VWA7, ZC3H7B, ZNF148,
ZNF273

Down-regulated or lower (43):
ADAM17, AGPAT4, AMDHD2, AMOT, AMPD1, AMPD2, AOX1, ARHGAP25, ARMH3, ASAH1, ATG3, ATP6V0A2, ATP6V1D, ATRAID, B4GALT3, BCAN, C2CD2, CACNB1, CCL17, CHCHD7, CNIH1, COPB2, DCAF8, DDX19A, DHRS9,
EGFR, FST, GNA12, GNAT1, HROB, MELK, MYO1F, NPRL2, OXCT1, PRB1, TAX1BP1, UBE2L6, ZNF783, ZNF787, ZNF79, ZNHIT2, ZNHIT3, ZNHIT6
